# CPC017 HT29 6H-cinobufagin-10.0

Organism: Homo sapiens
Source: Enrichr library LINCS L1000 Chem Pert
Set type: genes differentially expressed after treatment with a drug or compound
Resource: https://clue.io/

Up-regulated or higher (127):
AASS ABI2 ACAP1 ACSBG1 ACTG1 ADAMTS7 ADCYAP1 ADRA1A AK2 AKR1A1 AKR1B1 ALG12 AMDHD2 ANGPTL2 AP2S1 APMAP APOE APOO AQP1 ARHGAP28 ARHGAP33 ARHGAP35 ARHGEF3 ASIC2 ATP11A
ATP2B1 ATP5F1D ATXN2L AURKA BAHCC1 BAP1 BAZ2A BCLAF1 BIN1 BNIP3 BTD C11orf71 C1QA C1QB CA14 CA4 CA5BP1 CACNG4 CACNG5 CAPN10 CARMIL1 CCL25 CCR9 CD44 CDC14B
CDC40 CDK12 CDKN2A CEP72 CEP76 CFH CHD8 CILP CPD CPS1 CTBP1 CTRL CXCL10 CXCL11 CYP3A7 DDIT4 DDX28 DGCR11 DPM2 DSG2 DTNA EDEM3 EN1 ENPP1 EPS8L1
FAM149B1 FAM153A FBXW10B FGF5 GPR107 GPR176 GTSE1 HAGH HAVCR1 HDAC6 HLA-DRA HLF HNF4G HNRNPA3 HNRNPAB HOMER2 HOXA1 HPRT1 HTR5A IL4R ITPR1 JPT2 KIF25 KIF2C KNOP1
LAP3 LOC644450 MPIG6B NABP1 NALF1 NAXD NOS3 NOTCH1 NPR2 NUSAP1 PAX4 PGRMC1 PHKG2 PKP3 PLCE1 PPIL2 PRCP PRKAG2 REG1CP RHOV SH3BP5 SPAG7 SPEN TMEM230 UBQLN2
UTP14A VWA7

Down-regulated or lower (89):
- NPEPL1 (aminopeptidase like 1)
- ABCC6 (ATP binding cassette subfamily C member 6)
- RREB1 (ras responsive element binding protein 1)
- AP3S2 (adaptor related protein complex 3 subunit sigma 2)
- BLOC1S1 (biogenesis of lysosomal organelles complex 1 subunit 1)
- IGHM (immunoglobulin heavy constant mu)
- ANK1 (ankyrin 1)
- HESX1 (HESX homeobox 1)
- FHL1 (four and a half LIM domains 1)
- GPR25 (G protein-coupled receptor 25)
- SPINK2 (serine peptidase inhibitor Kazal type 2)
- IDH2 (isocitrate dehydrogenase (NADP(+)) 2)
- PCM1 (pericentriolar material 1)
- ZNHIT3 (zinc finger HIT-type containing 3)
- PNLIPRP1 (pancreatic lipase related protein 1)
- CENPC (centromere protein C)
- SSTR3 (somatostatin receptor 3)
- PCLAF (PCNA clamp associated factor)
- EML3 (EMAP like 3)
- HSPA1A (heat shock protein family A (Hsp70) member 1A)
- CASP10 (caspase 10)
- TERF2IP (TERF2 interacting protein)
- GNPAT (glyceronephosphate O-acyltransferase)
- RPL18 (ribosomal protein L18)
- BRCA2 (BRCA2 DNA repair associated)
- PLCB3 (phospholipase C beta 3)
- GUF1 (GTP binding elongation factor GUF1)
- ZSCAN5A (zinc finger and SCAN domain containing 5A)
- RAB27A (RAB27A, member RAS oncogene family)
- ENOPH1 (enolase-phosphatase 1)
- ZNF573 (zinc finger protein 573)
- TEAD3 (TEA domain transcription factor 3)
- CASKIN2 (CASK interacting protein 2)
- REEP4 (receptor accessory protein 4)
- NR4A3 (nuclear receptor subfamily 4 group A member 3)
- NOC2L (NOC2 like nucleolar associated transcriptional repressor)
- ZSCAN2 (zinc finger and SCAN domain containing 2)
- MIIP (migration and invasion inhibitory protein)
- HFE (homeostatic iron regulator)
- PLXNA1 (plexin A1)
- ZNF500 (zinc finger protein 500)
- RPA1 (replication protein A1)
- HAND2 (heart and neural crest derivatives expressed 2)
- ZNHIT6 (zinc finger HIT-type containing 6)
- FAP (fibroblast activation protein alpha)
- COASY (Coenzyme A synthase)
- ATXN1 (ataxin 1)
- SRC (SRC proto-oncogene, non-receptor tyrosine kinase)
- FGF14 (fibroblast growth factor 14)
- DOCK6 (dedicator of cytokinesis 6)
- ETF1 (eukaryotic translation termination factor 1)
- AKR1C1 (aldo-keto reductase family 1 member C1)
- COIL (coilin)
- ANKRD2 (ankyrin repeat domain 2)
- RFPL2 (ret finger protein like 2)
- CDC14A (cell division cycle 14A)
- ZNF783 (zinc finger protein 783)
- NHLRC2 (NHL repeat containing 2)
- CDC45 (cell division cycle 45)
- SOD2 (superoxide dismutase 2)
- CYP2E1 (cytochrome P450 family 2 subfamily E member 1)
- DSC2 (desmocollin 2)
- ZSWIM1 (zinc finger SWIM-type containing 1)
- DAXX (death domain associated protein)
- PRB1 (proline rich protein BstNI subfamily 1)
- TOX4 (TOX high mobility group box family member 4)
- FOXO4 (forkhead box O4)
- ZNF787 (zinc finger protein 787)
- ZNHIT2 (zinc finger HIT-type containing 2)
- BMAL1 (basic helix-loop-helix ARNT like 1)
- FEV (FEV transcription factor, ETS family member)
- GMNN (geminin DNA replication inhibitor)
- MELK (maternal embryonic leucine zipper kinase)
- ASGR2 (asialoglycoprotein receptor 2)
- IL6 (interleukin 6)
- CDHR1 (cadherin related family member 1)
- ILF2 (interleukin enhancer binding factor 2)
- RFC2 (replication factor C subunit 2)
- SIKE1 (suppressor of IKBKE 1)
- CASP3 (caspase 3)
- STAT5B (signal transducer and activator of transcription 5B)
- HSPH1 (heat shock protein family H (Hsp110) member 1)
- JMJD6 (jumonji domain containing 6, arginine demethylase and lysine hydroxylase)
- FAM135A (family with sequence similarity 135 member A)
- AURKA (aurora kinase A)
- ICAM3 (intercellular adhesion molecule 3)
- OR1D2 (olfactory receptor family 1 subfamily D member 2)
- CDC27 (cell division cycle 27)
- ZNF79 (zinc finger protein 79)
